Organism: Homo sapiens
Source: CM4AI KOLF21J CRISPRi Gene Perturbation Atlas, Harmonizome

Up-regulated genes (245):
ABCB11 ABR ADAD2 ADRB1 AHSG AKR7A3 AKR7L ALAS2 ASCL5 ATOH8 BAAT BAG6 BATF BEND5 BHLHA15 BNIP3 BPIFC BTBD16 C1orf105 C1orf87 C1QTNF9 C2orf68 C3orf22 C3orf80 CACNG2
CAMK2A CCL25 CCL27 CCN2 CCNE2 CCT5 CD209 CD226 CD33 CD68 CDK20 CEMIP2 CFAP45 CFB CHRDL2 CIMAP1B CLDN2 CLEC3A CLRN1 CNGB1 CREB3L3 CSF1R CSTB CTXND2 CXCL2
CYB5R5 CYTH4 DERPC DIRAS2 DNAJC22 DUOXA1 DUSP29 ECM1 ELOA2 ENOPH1 ESYT2 ETV7 EVI2A FADS6 FAM153A FAM237B FBXW9 FCRL6 FGD2 FGF6 FHL5 FKBP1C FOXI2 FUT6 GAB4
GCM2 GDF9 GFOD2 GLT1D1 GLTP GLUD2 GNG8 GOLGA6L4 GOLGA7B GPAT2 GPCPD1 GPR22 GREP1 GSTT4 H2BC3 H4C7 HLA-DMA HLF HNF1B HRH1 HSF1 ICAM2 IGSF3 IL16 IL37
INHBC IRAG2 ITPKA KCNA7 KCNT1 KRT10 KRTAP5-2 LILRA4 LOC122526780 LOC124900467 LPAR5 LRRC56 LRRD1 LRRN4 MANSC4 MEP1A MINAR2 MIOX MLF1 MOSPD3 MPIG6B MT3 MTNAP1 MUSK MYL3
MYOM3 MYRFL NAE1 NAPRT NDST4 NEU4 NKX6-3 NLRP14 NMD3 NPIPA5 NPPA NUDT16 NUTM2D NXNL1 ODR4 OLIG2 OOEP OR1L8 OR2B11 OR51B5 OR52E4 OR52E5 OR5H6 OTOP2 P2RX1
PAPOLB PAX3 PCDHGB1 PDC PGM5 PIGN PITX3 PLAAT2 PODN POU2AF1 POU3F2 PPY PRAC2 PRB2 PRDM7 PRR18 PRR4 PTK2B PTPN22 PTPRC RAD21L1 RASD1 RDH8 RESF1 RFPL3
RGS21 RNF227 RSPH4A RTP5 SBSN SCARA3 SCG2 SCGN SDR9C7 SGPP1 SH3TC2 SIGLEC11 SIM1 SIRPB2 SIX4 SLC16A10 SLC17A1 SLC22A13 SLC30A4 SLC6A20 SLFNL1 SMIM31 SMIM43 SPATA31A6 SPATA31G1
SPDYC SPDYE12 SPMAP2L STARD4 SYCP2 SYPL1 TAS2R3 TCAF2 TCEA3 TEKT2 TES TGM4 THAP7 TINAG TJAP1 TKTL2 TMEM126B TMEM132D TMEM248 TMEM72 TMEM8B TOR4A TPBGL TRIM15 TRIM21
TRIM6 TTLL8 UBE2L5 UBXN10 UPB1 USP49 VAT1L VWA8 WAC WEE2 WFDC9 YLPM1 ZCCHC3 ZMYM5 ZNF366 ZNF436 ZNF446 ZNF503 ZNF804B ZRSR2

Silenced gene: STK16
